Organism: Homo sapiens
Source: Enrichr library LINCS L1000 Chem Pert
Set type: genes differentially expressed after treatment with a drug or compound
Resource: https://clue.io/

Up-regulated or higher (23):
- ACAA1 (acetyl-CoA acyltransferase 1)
- ASPN (asporin)
- CELSR1 (cadherin EGF LAG seven-pass G-type receptor 1)
- EIF5A (eukaryotic translation initiation factor 5A)
- ESR1 (estrogen receptor 1)
- FOSB (FosB proto-oncogene, AP-1 transcription factor subunit)
- ID1 (inhibitor of DNA binding 1)
- IGFBP2 (insulin like growth factor binding protein 2)
- MFAP2 (microfibril associated protein 2)
- MGP (matrix Gla protein)
- MMP11 (matrix metallopeptidase 11)
- MPPED2 (metallophosphoesterase domain containing 2)
- NFKBIA (NFKB inhibitor alpha)
- NRP1 (neuropilin 1)
- OAT (ornithine aminotransferase)
- PHLDA1 (pleckstrin homology like domain family A member 1)
- PPP1R15A (protein phosphatase 1 regulatory subunit 15A)
- RPS5 (ribosomal protein S5)
- SFRP1 (secreted frizzled related protein 1)
- TBC1D8 (TBC1 domain family member 8)
- TIPARP (TCDD inducible poly(ADP-ribose) polymerase)
- TUSC3 (tumor suppressor candidate 3)
- WWTR1 (WW domain containing transcription regulator 1)

Down-regulated or lower (19):
- BID (BH3 interacting domain death agonist)
- CDCA4 (cell division cycle associated 4)
- CELF2 (CUGBP Elav-like family member 2)
- CHI3L1 (chitinase 3 like 1)
- CRYAB (crystallin alpha B)
- CXCL11 (C-X-C motif chemokine ligand 11)
- FHL1 (four and a half LIM domains 1)
- IRF4 (interferon regulatory factor 4)
- KRT14 (keratin 14)
- KRT17 (keratin 17)
- LITAF (lipopolysaccharide induced TNF factor)
- MAT2A (methionine adenosyltransferase 2A)
- MET (MET proto-oncogene, receptor tyrosine kinase)
- RPS4Y1 (ribosomal protein S4 Y-linked 1)
- SMAD3 (SMAD family member 3)
- TARP (TCR gamma alternate reading frame protein)
- TFAP2A (transcription factor AP-2 alpha)
- TIMM9 (translocase of inner mitochondrial membrane 9)
- ZNF117 (zinc finger protein 117)

Set: LJP005 BT20 3H-ruxolitinib-10
